# BRD-K30145193

Organism: Homo sapiens
Source: Harmonizome dataset LINCS L1000 CMAP Chemical Perturbation Consensus Signatures
Set type: small molecule perturbation
Association: gene-small molecule associations by differential expression of gene following small molecule perturbation
Measurement: gene expression by L1000 assay

Increased expression (378):
KANK3, CCDC85B, GPR37L1, EEF1AKMT2, MRPL12, KCNQ1DN, FASTKD4, PRMT7, TWF2, CACNA1G, AGAP2, PPP4C, HNF4A, GRAP2, OPRL1, APC2, MAP1LC3C, GPD1, PDE9A, GAMT, MOSPD3, ANKRD2, CENPB, PCDHB13, APOA4,
SLC12A4, GPR135, CAMK1, SLC25A11, HYAL2, B4GALT7, PCDHB12, GRTP1, KCNIP2, MPG, LIPE, DEXI, DBNDD1, PTGES2, ADGRB1, RITA1, BMERB1, PXDC1, UCP3, PCDHB11, MPI, CHRNG, NKX2-8, NSMF, PCDHB6,
IL17RC, KCNQ3, FBXL8, POU3F4, STK11, SNTG2, SSTR5, REM1, FNDC4, PSMD13, CLDN5, MXRA7, FGF6, BTN2A3P, OXT, CCT7, NOP14-AS1, METRN, PHKG1, YIF1A, DVL1, DRG2, PCYT2, PLCH2, PYY2,
ARPC1B, OR10H1, LMX1B, PNPLA3, GATD3, RPS6KB2, TNIP1, GNA11, SLC18A3, VEGFB, ZIC1, PYCR3, SLC39A1, CSNK1G2, EXTL2, EIF4A1, HKDC1, FAM131A, MRPL20, ATP5MC1, CCDC28B, KCNF1, CYC1, ASIC4, TP53TG5,
PRDM16, POLL, UBL4A, TIMM50, NECAB3, SOBP, ARFRP1, GIPC1, WSCD1, ZNF768, AMD1, CD151, TNFRSF10C, MAFK, MVD, CYP2W1, PCDHGA3, CORT, BIN1, TUBA4B, ERCC2, NPAS1, GPX3, BOK, MYBPC3,
INS, IBA57, AURKAIP1, DTX3, POM121, STUB1, KLHDC3, POFUT1, ONECUT2, MSI1, DYRK1B, EPN2, ALKBH4, TSR3, PDLIM2, FARSA, NRTN, ARL6IP4, PAPPA, EVX1, CLDN9, WDR4, RAP2A, CIDEC, DDX51,
JMJD4, G0S2, ICOSLG, PCGF2, UBE2N, BACE2, CHMP6, KRT3, ITPA, ABHD17A, CRACDL, KLHDC4, ALPI, ADORA1, IGF2-AS, CES1P1, DAPK3, CACNA1S, KIFC3, HS6ST1, RAD51D, RASA3, CCDC106, H2BC11, HRH2,
THEM6, SLC37A1, CDA, KIF1C, RBM17, GBX2, UBE2D4, BTBD1, FGF17, MAPRE3, MYH13, SFXN3, TM4SF20, CLCF1, CTIF, NFKBIL1, S100A5, MLST8, TSSC4, RNF126, RNF126P1, AGER, AK1, NAP1L4, NFKBIA,
GDF5, OBSCN, CUEDC2, CDX4, MBD3, LRRC20, PCDHGA10, B4GALT2, ACOT8, RAB40C, TAGLN, ADAM9, BRSK2, INO80B, ATAD3A, SSNA1, COPS7B, ZBTB7B, ACP2, RIN1, UBE2M, PRMT1, SPTB, VAX2, GNB2,
HOOK2, PACS2, GNAT1, SNN, PKLR, CAMKMT, CPTP, ETFB, POLR2H, ANKRD53, FPGS, ETV3, PALLD, SEMA6B, HTR6, MCMBP, HEG1, PRR7, ESRRA, TOM1L2, JMJD7, C1orf54, ZNRD2, EXD3, DKKL1,
PSRC1, POU3F2, C3orf18, MAP6D1, ARPC5L, CPPED1, RFX2, AGPAT2, RHOC, ARHGAP12, MKRN3, NABP2, SPIDR, SDHAF1, SUCLG2, MYL9, GP1BB, PLEKHF1, GALK1, GPR20, SUMO3, NDUFS7, PDGFB, GNL1, HBZ,
DHRS11, TONSL, ILK, HCFC1R1, UEVLD, MRPS18A, MYO15A, HNF1A, TAOK2, NUP107, ROM1, BARX2, MRPL2, RRAS, GOLGA7, TSPYL4, P3H4, CRX, YBX2, ROBO3, WWTR1, MAPK3, PKP3, LDHC, LSM7,
TRPC2, IHH, ALG3, PGAP6, DUX4L8, CFAP410, PCDHGC3, IL3RA, PDZD7, NKX6-1, SLC35C1, TMEM223, MYH2, INTS3, SHANK1, NUBP2, STMN3, FSCN2, PSKH1, MYL3, CYTH3, TULP1, PKIG, CELP, AKAP4,
RIC8A, POLD1, GAS2L1, LRP6, SLC15A1, SLC9A5, GADD45G, METTL22, ASB6, SCARA3, DNAH17, SDC2, SCNN1D, PIP4K2B, LGALS1, TRAPPC4, P2RX3, PANK4, RAB31, BATF3, TPM1, HOXD12, COPS6, OXCT2, SLC26A1,
PRKD3, PPIL6, RAMP1, CLBA1, TBL3, GRIK5, VRTN, PFN1, RGS6, MSRB1, FIBP, ITPK1, CTSZ, FNTA, CCL17, TUBBP5, PCBP3, DEAF1, RMDN1, SLC52A1, PCDHB3, SGTA, CLSTN3, EXOSC4, TMEM121,
SPAG8, PHB2, GLRA2

Decreased expression (250):
ZNF227, RBM5, STARD5, ALDH3B2, RBM6, APOL6, N4BP2L2, HBS1L, SYBU, ZNF816, ZBTB3, ZSCAN9, SKIL, VLDLR, SLC38A2, MYB, NUP214, ZSCAN32, GABRA4, FAF2, KMO, DGKE, HNRNPH1, DAPP1, SF3A1,
PARP6, AP1G1, ATF7IP, POLR1HASP, FEM1C, KCNJ2, CYP2J2, KLF8, AFF4, TAT, FCHSD2, CYP2B6, KCNV1, MAN2B2, MARF1, MAN1A1, PTPN13, MDC1, KDM6A, ZC3HAV1, GAN, ATXN1, MTMR3, IFNA5, AQR,
REPS2, TRIP12, DLGAP2, ZNF83, ZNF204P, ZNF280B, HIVEP1, RYR2, PPEF2, ZNF695, CTLA4, SLC16A2, DMD, DAZL, ALG13, ERMAP, ANO3, MPL, ZC3H11A, TAAR2, DDX5, PNRC1, IFNA16, PKP2, ZNF180,
ZNF223, MANBA, HECW1, PRPF8, SMARCA2, PGAP4, CXCL10, ZNF222, UBE2G1, KLHL3, PROSER1, PDZRN4, IARS1, SETD1B, SSPN, ARHGAP25, ZNF235, PRDM10, ALDH5A1, ZNF492, MID2, KCNA1, ZNF571, TTLL7, MED12,
THSD4, KIF13A, SPECC1L, RBM4B, ARHGAP24, PHF8, TGIF1, ARID5B, SON, MTAP, CXCL9, FRY, ITGA9, FMOD, IL2RG, TMEM144, TRPC6, PATJ, OGA, PROZ, RNF38, GK3, ZNF10, ADNP, CNOT4,
DNAJA1, EPPIN, LRIG2, CLEC5A, TAS2R8, RREB1, SCUBE3, DENND4A, PRPF3, ZNF529, GPATCH2L, SAYSD1, DERL1, IFNA14, TSC1, PABPC1, COL14A1, ADAR, CNOT6, IL13RA2, PDHA1, ZNF273, TRIM52, LINC00474, PPBPP2,
HOXD1, FMO1, ZNF354A, IKZF3, CLEC4E, IKZF2, TKTL1, AKAP17A, CYP1A2, PKD1P1, PCGF3, TMPO, PLEKHA8P1, HUWE1, BANP, TRIM21, REST, SMARCC1, DDX17, WASHC5, CLK4, TLR3, ZKSCAN8, ZSCAN31, RIPOR2,
CELSR1, RESF1, DDX3X, YTHDC1, DIAPH3, SLC35E2B, TPP1, CEP55, ALPK1, ZNF701, MTO1, ZNF280D, BCL2L14, GYS2, NBR1, CYP4B1, POU2F3, MGAM, PHIP, ZNF480, FAM186A, NR2C2, GTPBP10, KCND3, TMEM35A,
NPIPA1, PRR11, TCP11, SIGLEC6, KAT7, TGS1, CCR4, SMG8, ZNF544, TESMIN, DPYS, CREBBP, ARHGAP32, LECT2, ZNF23, CILP, ITIH4, PHC1, NIPBL, PIEZO2, VAV3, CHTOP, PHKA2, CTAGE1, ADAMTS20,
SEL1L, ZBTB40, CCNA1, PARP16, PMAIP1, AHNAK, ZNF304, PCTP, PSG3, PPP1R12B, SERINC5, ZNF160, MN1, GOLGA1, BSDC1, ARHGAP1, WNK1, ZNF329, CCDC28A, MORC3, CPSF7, P2RY1, GCC1, SLC38A1, TSBP1
